# CPC009 A549 24H-BRD-K03829970-10.0

Organism: Homo sapiens
Source: Enrichr library LINCS L1000 Chem Pert
Set type: genes differentially expressed after treatment with a drug or compound
Resource: https://clue.io/

Up-regulated or higher (106):
- ABHD6 (abhydrolase domain containing 6, acylglycerol lipase)
- ACKR4 (atypical chemokine receptor 4)
- ADAP1 (ArfGAP with dual PH domains 1)
- APOE (apolipoprotein E)
- ARHGAP19 (Rho GTPase activating protein 19)
- ARHGAP22 (Rho GTPase activating protein 22)
- ARHGDIA (Rho GDP dissociation inhibitor alpha)
- ARPC2 (actin related protein 2/3 complex subunit 2)
- ASMTL (acetylserotonin O-methyltransferase like)
- ATF2 (activating transcription factor 2)
- BIN3 (bridging integrator 3)
- C11orf71 (chromosome 11 open reading frame 71)
- C2orf72 (chromosome 2 open reading frame 72)
- CA3 (carbonic anhydrase 3)
- CACTIN (cactin, spliceosome C complex subunit)
- CAMK2G (calcium/calmodulin dependent protein kinase II gamma)
- CARD8 (caspase recruitment domain family member 8)
- CASC3 (CASC3 exon junction complex subunit)
- CASP1 (caspase 1)
- CASP6 (caspase 6)
- CD4 (CD4 molecule)
- CD40 (CD40 molecule)
- CLASP2 (cytoplasmic linker associated protein 2)
- CLCNKB (chloride voltage-gated channel Kb)
- CLDND1 (claudin domain containing 1)
- CNPPD1 (cyclin Pas1/PHO80 domain containing 1)
- CTSE (cathepsin E)
- DCAF11 (DDB1 and CUL4 associated factor 11)
- DCAF7 (DDB1 and CUL4 associated factor 7)
- DDIT4 (DNA damage inducible transcript 4)
- DLEC1 (DLEC1 cilia and flagella associated protein)
- DPYSL4 (dihydropyrimidinase like 4)
- DXO (decapping exoribonuclease)
- DYRK2 (dual specificity tyrosine phosphorylation regulated kinase 2)
- EFR3B (EFR3 homolog B)
- EIF3B (eukaryotic translation initiation factor 3 subunit B)
- ELP4 (elongator acetyltransferase complex subunit 4)
- ENTPD4 (ectonucleoside triphosphate diphosphohydrolase 4)
- EPS15L1 (epidermal growth factor receptor pathway substrate 15 like 1)
- FAH (fumarylacetoacetate hydrolase)
- FBXO24 (F-box protein 24)
- FGF8 (fibroblast growth factor 8)
- FOXC2 (forkhead box C2)
- FRS2 (fibroblast growth factor receptor substrate 2)
- GDF10 (growth differentiation factor 10)
- GGCX (gamma-glutamyl carboxylase)
- GNL3L (G protein nucleolar 3 like)
- GULP1 (GULP PTB domain containing engulfment adaptor 1)
- HEMK1 (HemK methyltransferase 1, mitochondrial release factors N(5)-glutamine)
- HIC2 (HIC ZBTB transcriptional repressor 2)
- HMGXB4 (HMG-box containing 4)
- HRC (histidine rich calcium binding protein)
- HTR3A (5-hydroxytryptamine receptor 3A)
- HTR5A (5-hydroxytryptamine receptor 5A)
- HUNK (hormonally up-regulated Neu-associated kinase)
- HUS1 (HUS1 checkpoint clamp component)
- IFNA10 (interferon alpha 10)
- IFT74 (intraflagellar transport 74)
- IL16 (interleukin 16)
- IL21R (interleukin 21 receptor)
- INPP5D (inositol polyphosphate-5-phosphatase D)
- ITGA4 (integrin subunit alpha 4)
- ITPR1 (inositol 1,4,5-trisphosphate receptor type 1)
- JPT2 (Jupiter microtubule associated homolog 2)
- KERA (keratocan)
- LIG3 (DNA ligase 3)
- LMO4 (LIM domain only 4)
- MAPRE3 (microtubule associated protein RP/EB family member 3)
- NOP14-AS1 (NOP14 antisense RNA 1)
- NPM1 (nucleophosmin 1)
- NPR1 (natriuretic peptide receptor 1)
- NPRL3 (NPR3 like, GATOR1 complex subunit)
- NRF1 (nuclear respiratory factor 1)
- NRL (neural retina leucine zipper)
- NSUN5 (NOP2/Sun RNA methyltransferase 5)
- NSUN5P1 (NSUN5 pseudogene 1)
- PKP3 (plakophilin 3)
- POLR1HASP (POLR1H antisense, pseudogene)
- PPT1 (palmitoyl-protein thioesterase 1)
- PRPF18 (pre-mRNA processing factor 18)
- PRX (periaxin)
- PTMA (prothymosin alpha)
- RBPMS (RNA binding protein, mRNA processing factor)
- RPAIN (RPA interacting protein)
- RTN3 (reticulon 3)
- SLC35B1 (solute carrier family 35 member B1)
- SND1-IT1 (SND1 intronic transcript 1)
- SNRPD3 (small nuclear ribonucleoprotein D3 polypeptide)
- STAT3 (signal transducer and activator of transcription 3)
- SYTL2 (synaptotagmin like 2)
- TAF7L (TATA-box binding protein associated factor 7 like)
- TBX10 (T-box transcription factor 10)
- TCP10L3 (t-complex 10 like 3 (pseudogene))
- TJAP1 (tight junction associated protein 1)
- WSB1 (WD repeat and SOCS box containing 1)
- XRCC4 (X-ray repair cross complementing 4)
- ZNF839 (zinc finger protein 839)
- ZNF84 (zinc finger protein 84)
- ZNF93 (zinc finger protein 93)
- ZNHIT1 (zinc finger HIT-type containing 1)
- ZNRF4 (zinc and ring finger 4)
- ZP2 (zona pellucida glycoprotein 2)
- ZPBP (zona pellucida binding protein)
- ZRSR2 (zinc finger CCCH-type, RNA binding motif and serine/arginine rich 2)
- ZWILCH (zwilch kinetochore protein)
- ZWINT (ZW10 interacting kinetochore protein)

Down-regulated or lower (146):
AASDHPPT, ACOT13, ACOX1, ADAM5, ADCY1, ADCY2, ADM, ADRB2, ALDH18A1, ALDH7A1, AMIGO2, AMMECR1, ANKRD12, ANKRD36BP2, ANPEP, AP1S1, APPBP2, ARHGEF40, ARID5A, ARMC8, ARSL, ARTN, ASB1, ASRGL1, ASTN1,
ATF4, ATP5MJ, ATP6V1C1, ATP6V1D, AURKA, B4GALT4, B9D2, BABAM2, BMP5, BTN3A1, C2CD2, CALR, CASKIN2, CASP3, CCL5, CCNF, CD47, CD81, CD84, CD86, CDC14B, CDC23, CDH18, CDH2, CDHR1,
CDKL5, CENPA, CHERP, CHL1, CHPF2, CLDN7, CLDN9, CLN3, CLTCL1, CNGB3, CNIH1, CNOT3, CNOT8, COASY, COL5A1, CPA4, CPNE3, CPNE6, CRB1, CRYBB1, CSNK1G1, CXXC1, CYB5A, CYP1A1, DAXX,
DBN1, DEGS1, DIO2, DLX4, DYNLL1, EHD1, EHMT1, EIF4G1, ELAC2, EMC9, ENPP1, EP300, ERG, ERLIN1, FADS1, FGFR1, FGFR2, FLAD1, FRAT1, FRAT2, GAR1, GART, GDI2, GFI1B, GNAS,
GPATCH3, GRID2, GSTA1, GTF2A1, HGF, HMGCS1, IL1B, INPP1, INTS15, JUN, LAGE3, LINC01558, LONRF3, LSR, MAIP1, MAPKBP1, MYL9, NENF, NOP14-AS1, NPEPL1, OXCT1, PARP2, PGRMC1, PLXNA1, PRKACA,
PSME2, PYGL, RBM15B, REEP4, RPA1, RREB1, RRN3, RRP8, SATB1, SIKE1, SNCA, SOX11, ST6GALNAC2, STAMBP, STAT5B, STXBP2, THAP11, TIMM17B, TJP1, UFM1, XK
